SARS-CoV MA15_Day1-PFU-10^2_None_GSE33266
Homo sapiens, Harmonizome dataset GEO Signatures of Differentially Expressed Genes for Viral Infections

Study: GSE33266
Link: http://www.ncbi.nlm.nih.gov/geo/query/acc.cgi?acc=GSE33266
Set type: virus perturbation
Association: gene-virus associations by differential expression of gene following viral infection
Measurement: gene expression by microarray

Increased expression (300):
OC90 FA2H PARP11 AP4E1 LOC100507494 ARFGAP2 RPL21 PCDHA9 RBBP6 VPREB1 SLMAP FAF2 PKNOX2 SLC20A2 GRK1 CHD8 UTP4 GLRA2 SPINK1 SRCIN1 KIF13B CLASP1 RPS9 NFKB2 NUDT19
KLHL32 KLF5 EMB PGAP2 AP3B1 CCDC40 C7 MAFF DENND4C TFDP1 ZNF414 WIPF3 FBXW8 FUBP1 MARCKSL1 TMEM64 RNF220 MMP19 TMEM131 THOC2 ZSCAN20 NSRP1 SARDH HHATL DMXL1
PKHD1 TTC33 RRN3 KLK14 SNRPE RNF145 OS9 CBLN3 LAMB2 MCM2 SLC16A14 RAPGEF6 NECAP1 GPR174 NUDT1 MMP1 HDAC1 STAC MDGA1 GRINA CTSC NXNL2 GRIA3 ASH1L ZNF577
ACIN1 MEFV ASIC3 PRKAR1A TRARG1 WEE1 STAM2 MPP2 EVPL NDUFV1 OSR1 ZNF761 TNFRSF11B ZNF672 ENPP1 VPS37A CNP GALC CSGALNACT1 EVI2A TMEM94 LEPR LCN9 LMX1B TAFA5
UTP14A SREBF1 BTG1 RALA ST3GAL5 PPP1R14C CEP19 SCNM1 KRT14 PLCB2 TXNL1 RFC4 RPH3AL MED17 PLA2G12A FBXW4 HIP1R CCDC63 COG7 LSS SMAD2 ALKBH1 GDPD5 KCNN2 ZNF618
OR4C16 ITPKC PPP5C CALML4 NAA35 B9D1 PGBD5 TSPAN5 EPB41L4B SRD5A2 SLC25A25 LRRC27 DHX36 CCDC47 RBPMS SLC4A1 TERF1 BBS7 IKBKG TCEANC LAD1 COX7C DNAJC10 ELOB SLC38A10
LYAR CHRD H3C10 ITIH5 TM6SF1 FLJ44896 EPS8 EZH1 MYO1F ZNF444 GIGYF2 NIPAL2 TMEM196 STBD1 PRSS22 DNTT HOXD10 TRIM37 IQCC TAF11 TRPC4 VPS4B GRK2 CHPF DCLK3
CFLAR NUP214 ZNF626 TRIM66 ACTN1 NOX1 CTNNAL1 KLHL34 ZSCAN21 CYP2R1 ZNF616 MNX1 SLC36A3 TGFBI RASGRF1 STRADB ATP6V0A4 RAB6B MAGI1 TIMCC POLR1B DPPA4 FBP1 CDH16 BCL6B
ZYG11A RWDD1 TMEM245 SLTM USP38 ABCD4 GRIK3 CCDC158 LY9 ZSWIM6 LRCH1 PAIP2B DDX19A DDX49 IQCB1 STXBP5L CDA P4HA3 LOC100507033 GSTA5 USP11 B4GALT6 DENND3 FAS PRRC2A
DIP2C HSP90AB6P NPC2 OTUD3 ZNF665 PRKCQ RPA1 CCS KRT16 PDE4C SGO2 TCN1 NUP205 PTPN18 MFSD1 HCFC1 ZXDB LOC284561 RBMS3 ATP13A5 TSEN34 TNFAIP8 MACIR MRPL39 DSCAM
WHR1 TNS2 IL13RA1 SPRR2G MT1H HAO1 TSGA10 LRRC8B GPR4 PRUNE1 CYP26B1 WDR76 SLC6A9 NSMCE4A NHERF2 RPLP0 TRIB2 ZNF775 INSM1 LRRC59 BICD2 DDB1 CYP1A1 MOSPD2 UBAP2
MICAL1 LARS2 WASHC4 PAFAH1B1 RPAIN IL27RA TTLL1 KCNH2 ZNF543 IL5 DCAF10 SRSF9 JAG2 NLRP9 CSH2 SRRD CATX-1 CDH8 PTCH1 CHAF1B NUDT14 ALDH1L1 DSCR4 GUF1 GUK1

Decreased expression (300):
PLAU, PTPRQ, MOB2, OR51B6, PAQR6, GNE, BTC, TMEM59L, TAF7L, STOML1, STAG2, PHACTR3, COQ6, PFKFB1, QNG1, TMEM161B, PATL2, ZNF107, RCOR1, OOEP, AKAP3, SEC23IP, EPHX1, PHLDB1, SOWAHA,
SULT1C4, LRRC17, FHL2, FHOD3, TNFSF9, H3C2, TRDN, FGF3, XPA, BCL2L14, OR1I1, CALR, LIN7A, MTX1, DMAC2L, PITPNB, RPL26, IP6K3, ANGPTL1, WDR20, OGN, SCN3A, SSBP1, RAD52, PSMA8,
CCNJ, NGEF, CDH24, GOPC, NTPCR, LPCAT2, RABGAP1, MIR646HG, STAC3, RNASE6, TRMT6, CA5BP1, TCIRG1, LOC100128288, CCND2, LOC646708, STYXL1, MAGEA1, SLC6A16, CMTM8, TCERG1L, FGFR4, NEU4, POLR1HASP, UBE2R2,
RHOA, ZIK1, MIR23AHG, KIF2B, DENND1B, RPLP1, CYP2U1, PGK2, RAB35, H4C2, TRAT1, RHOXF2B, C4A, MTRR, ST3GAL2, C1orf216, NUP50, PIK3R2, PRTFDC1, SPIC, SRM, ALX3, ARHGEF5, TULP4, PEX16,
DRD5, RDH8, PIAS3, VWA5A, TMEM115, TXLNA, USF1, UNC45A, DUOXA1, GABPB1, PINX1, MRTFB, FNIP1, EFCAB6, HIF1AN, CYP4F2, AMBN, TTTY3, SACM1L, ENG, HDDC2, FBXL3, WNT7A, GPR33, GPC5,
AGPAT2, ARHGAP24, CDK11B, LRIG1, SLC3A2, TP73, ROCK2, ZFAND1, VDAC1, ZW10, SEC14L1, SDHAF1, ITGBL1, RNF157, PPRC1, DCDC2, PGM1, TMEM270, KIR2DL3, LTA4H, MAML3, DIRAS1, PPP1R12B, PNN, PLS3,
SCARB2, FAM193B, CCDC180, SPAG7, FAM174C, ADAM3A, PDE6B, BDH2, FDXACB1, REPIN1, NASP, GCGR, NOL10, PPP3R2, BPIFA1, RAB38, IFI44L, MGC34796, NAB2, LOC100133091, CNEP1R1, GABPB2, HSFY1, P2RX5, ZNF319,
MARCO, S100P, MRPL49, SPARC, OR7A5, DNA2, EPPIN, EBP, APTX, PCNX3, MESP1, MGAT5B, ZNF316, RAC2, JCHAIN, TMEM43, PNRC1, SNX8, BCL3, EXOC3L4, CFL1, POU2F1, PTGR2, MAPK8, MRPS22,
DLG4, FABP3, GCKR, BKGD, DSN1, CKMT2, LRRIQ4, AGXT, FUT1, PSME1, MAGEA3, ELAVL2, BCL7A, BLOC1S4, MTHFD2L, BDNF, LRP6, LOC100147773, CD177, WDR54, ZNF236, CDIPT, GATAD2A, PAH, FSCN2,
CECR3, SPACA1, CDH18, PGR, POLR2M, BCAR1, PSMC3IP, GALR3, LCE1A, TUBA3E, TSPAN9, UBE2O, KCNG3, VAX1, C17orf75, RNF150, C16orf78, B3GALT4, MTMR11, CIMAP1D, ZBED4, PRODH2, ARHGAP35, SLC45A4, KRCC1,
ACO2, CFDP1, FANCA, VPS26A, NCS1, FGF19, RPS21, PTGES3, IL36RN, TRPC1, B3GNT2, CXCL3, FIG4, ZNF217, SSH1, MRPS10, LRFN3, HSBP1, IFITM2, ERAL1, UTRN, BCL2, YIPF2, DIP2B, BRD4,
UPF1, NDUFV2, AHNAK2, IRF7, CSNK1G3, GLP1R, ITSN1, MRPL55, GNB2, FBXL18, GTPBP10, LOC728147, NABP2, TRIM52, AFAP1L1, KIF1C, KATNAL1, PLEKHA8, CCDC126, FUT2, NFXL1, GINS1, CTC1, ADAMTSL5, ATP2A3
